Gene set: compound-w
Species: Homo sapiens
Database: Harmonizome dataset LINCS L1000 CMAP Chemical Perturbation Consensus Signatures
Set type: small molecule perturbation
Association: gene-small molecule associations by differential expression of gene following small molecule perturbation
Measurement: gene expression by L1000 assay

Increased expression (1):
- SIRT3 (sirtuin 3)

Decreased expression (1):
- LSM5 (LSM5 homolog, U6 small nuclear RNA and mRNA degradation associated)
